Organism: Homo sapiens
Source: Harmonizome dataset LINCS L1000 CMAP Signatures of Differentially Expressed Genes for Small Molecules
Set type: small molecule perturbation
Association: gene-small molecule associations by differential expression of gene following small molecule perturbation
Measurement: gene expression by L1000 assay

Increased expression (94):
CRISPLD2, CD36, ELOVL5, S100P, WASHC4, HSPB8, SCD, TCTA, INPP1, SOCS2, HSP90B1, HSPA2, TIPARP, ABAT, FERMT2, PLIN2, MAP1LC3B, HOMER2, IGF1R, HGD, MFAP5, AZGP1, NPY, PLOD2, IFI6,
RRAS2, DYNLT1, UBXN4, RETREG1, MAGEA6, SPDEF, EZR, NUCB2, SIDT2, CYB5R2, ISG20, SLC31A2, RAP1GAP, CCN2, ALDH2, XBP1, STK10, ALDH1A1, AGR2, GLRX, WIPI1, PER1, MAGEA3, SLC26A2, SCNN1A,
LRRFIP1, SCGB2A1, IFI27, STAG3, MLPH, 1060P11.3, DDIT4, MAGED1, MSMB, TCN1, SERPINA3, UCP2, DHRS3, CPM, USP6NL, ABCA8, HSD11B1, XAF1, SCGB1D2, SMARCA1, FKBP1B, P4HA2, ELF1, ADIPOR2, CREB3L1,
AP3S1, GMPR, VCL, ORMDL2, STAT1, POLD4, CDKN1A, ELAPOR1, LGMN, FOXO1, MICALL1, SC5D, NAT1, SLC2A10, FGL1, HERPUD1, ATP2A3, QPCT, NFKBIA

Decreased expression (154):
ADAMTS1, ALDH5A1, ANKRD10, ASPM, ASS1, BIRC5, BLM, BRCA1, BUB1, BZW2, CA2, CACYBP, CAMK2N1, CCDC85B, CCN3, CCNA2, CCNF, CDC25A, CDC45, CDC7, CDCA4, CDK1, CDKN2A, CDKN2C, CDKN3,
CENPA, CENPF, CENPU, CHEK2, CSE1L, CTPS1, CTSC, CXADR, CXCL14, DCK, DIAPH2, DKC1, DLGAP5, DNPH1, DTL, EIF4A3, EMP1, ENC1, EPN2, EPS8, ESPL1, EXO1, EXOSC5, EZH2, FABP5,
FANCI, FBL, FBLN1, FERMT1, GART, GINS1, GINS2, GTSE1, HELLS, HJURP, HMGB2, HNRNPAB, HOPX, HPRT1, HSP90AB1, HSPD1, IGFBP3, IGFBP5, IGFBP7, IL17RB, IMPDH2, JAG1, KCNJ2, KIF11, KIF15,
KIF18B, KIF20A, KIF23, KIF2C, KIF4A, LAMP5, LEF1, LIG1, LOXL1, MCM10, MCM7, MELK, MKI67, MMP12, MMP7, MRPS2, MTHFD1, MYBL2, MYC, NCAPH, NETO2, NME1, NMU, NOLC1, NT5DC2,
NUSAP1, ORC6, OXCT1, PAICS, PARP2, PBK, PCLAF, PCNA, PDE2A, PDE4B, PDGFRA, PLK1, PLK2, PMP22, POLA1, PRC1, PRDX2, PRKDC, PSMG1, PSPH, PUS7, RFC2, RFC3, RNASEH2A, RNF128,
RPA2, RPL22, RRM1, RRM2, RRS1, RSL1D1, SNX10, SPC25, SRSF7, ST7, SUV39H1, TACC3, TARBP1, TFPI, TGFBR3, TM4SF1, TOP2A, TP53, TPSAB1, TPSB2, TPX2, TRIB1, TRIP13, TTK, TUBB,
UBE2C, UTP14A, WNT5A, YBX3

Set: BRD-A95513702_ANDROSTA-1,4-DIEN-3,17-DIONE_VCAP_24.0_h_10.0_um
